# U2AF2

Organism: Homo sapiens
Source: Harmonizome dataset CM4AI KOLF21J CRISPRi Gene Perturbation Atlas
Set type: gene perturbation
Association: gene-gene perturbation associations by differential expression of gene A following perturbation of gene B
Measurement: gene expression by RNA-seq

U2 small nuclear RNA auxiliary factor 2. U2 auxiliary factor (U2AF), comprised of a large and a small subunit, is a non-snRNP protein required for the binding of U2 snRNP to the pre-mRNA branch site. This gene encodes the U2AF large subunit which contains a sequence-specific RNA-binding region with 3 RNA recognition motifs and an Arg/Ser-rich domain necessary for splicing. The large subunit binds to the polypyrimidine tract of introns early during spliceosome assembly. Multiple transcript variants have been detected for this gene, but the full-length natures of only two have been determined to date. [provided by RefSeq, Jul 2008] (NCBI Entrez Gene Database, 11338)

Increased expression (45):
PLPP6, VSTM2L, IL17RE, AIFM2, CRYGA, DNAH3, RCN3, MAFK, CORIN, CNTNAP4, ATXN7L2, NOXA1, RGS20, ACP5, GRB2, CYB5R1, LIPT2-AS1, SEC23IP, ZNF665, SCTR, KCNK13, MYCBPAP, LETM2, MPHOSPH10, SLC4A3,
DRD4, TRIM54, TIGD6, PHYHIP, KLHL8, ABCA13, PAG1, UQCR11, STBD1, CCDC51, DUSP26, MATN4, RBFOX1, SAPCD2, SPATA17, ZC3HC1, PABPC5, RELL2, C3orf62, AUNIP

Decreased expression (47):
- CFAP210 (cilia and flagella associated protein 210)
- ZNF485 (zinc finger protein 485)
- GRM1 (glutamate metabotropic receptor 1)
- DERL3 (derlin 3)
- TRIM46 (tripartite motif containing 46)
- CORO7 (coronin 7)
- LEMD1 (LEM domain containing 1)
- GABRA3 (gamma-aminobutyric acid type A receptor subunit alpha3)
- ABHD16A (abhydrolase domain containing 16A, phospholipase)
- SERPINE2 (serpin family E member 2)
- ATP6V1A (ATPase H+ transporting V1 subunit A)
- IGFBPL1 (insulin like growth factor binding protein like 1)
- ESR2 (estrogen receptor 2)
- ESRP2 (epithelial splicing regulatory protein 2)
- ITPRIP (inositol 1,4,5-trisphosphate receptor interacting protein)
- TEX264 (testis expressed 264, ER-phagy receptor)
- GRID2 (glutamate ionotropic receptor delta type subunit 2)
- SEPTIN3 (septin 3)
- VIPR2 (vasoactive intestinal peptide receptor 2)
- CDC14B (cell division cycle 14B)
- MKRN2OS (MKRN2 opposite strand)
- C8orf34 (chromosome 8 open reading frame 34)
- KLC2 (kinesin light chain 2)
- INTS12 (integrator complex subunit 12)
- ZFAND2B (zinc finger AN1-type containing 2B)
- SLC17A5 (solute carrier family 17 member 5)
- B4GALT7 (beta-1,4-galactosyltransferase 7)
- CYP19A1 (cytochrome P450 family 19 subfamily A member 1)
- ZFYVE19 (zinc finger FYVE-type containing 19)
- PPFIBP2 (PPFIB scaffold protein 2)
- FADS3 (fatty acid desaturase 3)
- ABHD4 (abhydrolase domain containing 4, N-acyl phospholipase B)
- URB1 (URB1 ribosome biogenesis factor)
- RGS14 (regulator of G protein signaling 14)
- PIGA (phosphatidylinositol glycan anchor biosynthesis class A)
- SUPT4H1 (SPT4 homolog, DSIF elongation factor subunit)
- ZNF18 (zinc finger protein 18)
- HAPLN4 (hyaluronan and proteoglycan link protein 4)
- ELP6 (elongator acetyltransferase complex subunit 6)
- RAB3C (RAB3C, member RAS oncogene family)
- NME9 (NME/NM23 family member 9)
- PEX11B (peroxisomal biogenesis factor 11 beta)
- NUCB1 (nucleobindin 1)
- DNAJC25 (DnaJ heat shock protein family (Hsp40) member C25)
- DYDC2 (DPY30 domain containing 2)
- MTURN (maturin, neural progenitor differentiation regulator homolog)
- KIAA1191 (KIAA1191)
